Ralimetinib dimesylate_BT-474
Homo sapiens, Harmonizome dataset Tahoe Therapeutics Tahoe 100M Perturbation Atlas

Ralimetinib dimesylate perturbation in BT-474 cell line (Tahoe Therapeutics)

Set type: drug perturbation
Association: gene-drug perturbation associations by differential expression of gene following drug perturbation
Measurement: gene expression by RNA-seq

Increased expression (100):
- HSP90AA1 (heat shock protein 90 alpha family class A member 1)
- ERBB2 (erb-b2 receptor tyrosine kinase 2)
- RPL23 (ribosomal protein L23)
- VMP1 (vacuole membrane protein 1)
- DTNA (dystrobrevin alpha)
- IL1RAPL2 (interleukin 1 receptor accessory protein like 2)
- RNF19A (ring finger protein 19A, RBR E3 ubiquitin protein ligase)
- ASPH (aspartate beta-hydroxylase)
- SRCIN1 (SRC kinase signaling inhibitor 1)
- RPS3 (ribosomal protein S3)
- CATSPERB (catsper channel auxiliary subunit beta)
- YPEL2 (yippee like 2)
- PBX1 (PBX homeobox 1)
- THSD4 (thrombospondin type 1 domain containing 4)
- CREB5 (cAMP responsive element binding protein 5)
- TRPS1 (transcriptional repressor GATA binding 1)
- NEDD4L (NEDD4 like E3 ubiquitin protein ligase)
- RPL19 (ribosomal protein L19)
- ANKRD36C (ankyrin repeat domain 36C)
- CADPS2 (calcium dependent secretion activator 2)
- CDC42BPA (CDC42 binding protein kinase alpha)
- ANK3 (ankyrin 3)
- PIK3R3 (phosphoinositide-3-kinase regulatory subunit 3)
- HSP90AB1 (heat shock protein 90 alpha family class B member 1)
- MDM2 (MDM2 proto-oncogene)
- FOXP1 (forkhead box P1)
- RARRES1 (retinoic acid receptor responder 1)
- MBNL2 (muscleblind like splicing regulator 2)
- VAV3 (vav guanine nucleotide exchange factor 3)
- NCOA7 (nuclear receptor coactivator 7)
- ARHGEF38 (Rho guanine nucleotide exchange factor 38)
- TNFAIP3 (TNF alpha induced protein 3)
- RIMS2 (regulating synaptic membrane exocytosis 2)
- EXT1 (exostosin glycosyltransferase 1)
- PRKD1 (protein kinase D1)
- RPS12 (ribosomal protein S12)
- SDCCAG8 (SHH signaling and ciliogenesis regulator SDCCAG8)
- ARHGAP26 (Rho GTPase activating protein 26)
- SERPINA3 (serpin family A member 3)
- TENM2 (teneurin transmembrane protein 2)
- ATXN1 (ataxin 1)
- CD46 (CD46 molecule)
- AUTS2 (activator of transcription and developmental regulator AUTS2)
- RAI1 (retinoic acid induced 1)
- MACROD2 (mono-ADP ribosylhydrolase 2)
- ITGB6 (integrin subunit beta 6)
- TBC1D5 (TBC1 domain family member 5)
- STRN3 (striatin 3)
- ALCAM (activated leukocyte cell adhesion molecule)
- PLCB1 (phospholipase C beta 1)
- TTC6 (tetratricopeptide repeat domain 6)
- HNRNPH1 (heterogeneous nuclear ribonucleoprotein H1)
- CEMIP (cell migration inducing hyaluronidase 1)
- CCSER1 (coiled-coil serine rich protein 1)
- BPTF (bromodomain PHD finger transcription factor)
- DNAH14 (dynein axonemal heavy chain 14)
- PSMD3 (proteasome 26S subunit, non-ATPase 3)
- RPS17 (ribosomal protein S17)
- CEMIP2 (cell migration inducing hyaluronidase 2)
- LGALS12 (galectin 12)
- RPL12 (ribosomal protein L12)
- SMIM14 (small integral membrane protein 14)
- NFIA (nuclear factor I A)
- HIPK2 (homeodomain interacting protein kinase 2)
- GDPD1 (glycerophosphodiester phosphodiesterase domain containing 1)
- ATP2B4 (ATPase plasma membrane Ca2+ transporting 4)
- TMC5 (transmembrane channel like 5)
- TC2N (tandem C2 domains, nuclear)
- DPYD (dihydropyrimidine dehydrogenase)
- INSR (insulin receptor)
- NAALADL2 (N-acetylated alpha-linked acidic dipeptidase like 2)
- RALGAPA2 (Ral GTPase activating protein catalytic subunit alpha 2)
- DNAJB6 (DnaJ heat shock protein family (Hsp40) member B6)
- RPS6KB1 (ribosomal protein S6 kinase B1)
- CD47 (CD47 molecule)
- DENND2B (DENN domain containing 2B)
- NCAM2 (neural cell adhesion molecule 2)
- HSPA1A (heat shock protein family A (Hsp70) member 1A)
- NFKBIA (NFKB inhibitor alpha)
- CEP250 (centrosomal protein 250)
- PAWR (pro-apoptotic WT1 regulator)
- IMMP2L (inner mitochondrial membrane peptidase subunit 2)
- TNIK (TRAF2 and NCK interacting kinase)
- SIDT1 (SID1 transmembrane family member 1)
- DIP2C (DIP2 acetate--CoA ligase C (putative))
- TMSB10 (thymosin beta 10)
- MICAL2 (microtubule associated monooxygenase, calponin and LIM domain containing 2)
- STAU2 (staufen double-stranded RNA binding protein 2)
- SYTL2 (synaptotagmin like 2)
- PARD3B (par-3 family cell polarity regulator beta)
- GBP2 (guanylate binding protein 2)
- TNNC1 (troponin C1, slow skeletal and cardiac type)
- MBD5 (methyl-CpG binding domain protein 5)
- NRIP1 (nuclear receptor interacting protein 1)
- FOXA1 (forkhead box A1)
- NRCAM (neuronal cell adhesion molecule)
- TANC1 (tetratricopeptide repeat, ankyrin repeat and coiled-coil containing 1)
- GMDS (GDP-mannose 4,6-dehydratase)
- NEBL (nebulette)
- ABTB2 (ankyrin repeat and BTB domain containing 2)

Decreased expression (100):
GAPDH ACTG1 NDRG1 HMGCS1 CLTC ZMYND8 SLC38A1 PABPC1 UBC POTEF P4HB CDK12 SCD TRPC4AP HSP90B1 NCOA3 RAB7A HSPA5 P4HA1 PTMA TPD52 ITCH LOC112694756 CCND1 ERO1A
VEGFA GOLGA4 TMEM123 FBXL20 ZC3H11A CALM2 HNRNPA2B1 GRB7 NUFIP2 TMSB4X ITGA2 PRR11 CTNNA1 RPS2 WASF2 KRT19 TMEM165 NUCKS1 MDK PFDN4 GPRC5A DSTN ESYT2 RAB6A KDM5B
VCL RRBP1 TPM4 LARP4B SBF2 CANX PPDPF VAPB LRRFIP1 RPL8 WAC ADAR CHCHD2 KRT7 TMEM263 LMAN1 S100A9 EIF1 SEC31A MLLT6 COPA PDLIM5 NAA50 ZFP36L1 H1-0
MYH9 INSIG1 UBR5 GBE1 KDM7A YWHAB TRMT112 TSC22D2 IGFBP5 DSPP TAX1BP1 ACTN4 DOCK5 GRB10 TOB1 INHBA VCP BAZ2A CTTN CD55 F11R FBXO11 DSG2 KRT86 CALU
